# L-Eflornithine (monohydrochloride)_A-172

Organism: Homo sapiens
Source: Harmonizome dataset Tahoe Therapeutics Tahoe 100M Perturbation Atlas
Set type: drug perturbation
Association: gene-drug perturbation associations by differential expression of gene following drug perturbation
Measurement: gene expression by RNA-seq

L-Eflornithine (monohydrochloride) perturbation in A-172 cell line (Tahoe Therapeutics)

Increased expression (100):
- AKAP12 (A-kinase anchoring protein 12)
- DCBLD2 (discoidin, CUB and LCCL domain containing 2)
- SPARC (secreted protein acidic and cysteine rich)
- PLAT (plasminogen activator, tissue type)
- CD44 (CD44 molecule (IN blood group))
- VIM (vimentin)
- DLG1 (discs large MAGUK scaffold protein 1)
- SERPINE1 (serpin family E member 1)
- ABCA1 (ATP binding cassette subfamily A member 1)
- MT2A (metallothionein 2A)
- COL3A1 (collagen type III alpha 1 chain)
- B2M (beta-2-microglobulin)
- FBN1 (fibrillin 1)
- FNDC3B (fibronectin type III domain containing 3B)
- COL1A2 (collagen type I alpha 2 chain)
- OGA (O-GlcNAcase)
- HSP90AB1 (heat shock protein 90 alpha family class B member 1)
- NAV1 (neuron navigator 1)
- SEPTIN9 (septin 9)
- LOX (lysyl oxidase)
- VEGFA (vascular endothelial growth factor A)
- UBC (ubiquitin C)
- CALR (calreticulin)
- STC1 (stanniocalcin 1)
- RHOBTB3 (Rho related BTB domain containing 3)
- ERRFI1 (ERBB receptor feedback inhibitor 1)
- ITGA2 (integrin subunit alpha 2)
- FNIP1 (folliculin interacting protein 1)
- ANKRD36 (ankyrin repeat domain 36)
- KCNMA1 (potassium calcium-activated channel subfamily M alpha 1)
- ELL2 (elongation factor for RNA polymerase II 2)
- FLNB (filamin B)
- NHS (NHS actin remodeling regulator)
- COL5A2 (collagen type V alpha 2 chain)
- SBF2 (SET binding factor 2)
- WWTR1 (WW domain containing transcription regulator 1)
- IQGAP1 (IQ motif containing GTPase activating protein 1)
- HLA-B (major histocompatibility complex, class I, B)
- LOXL2 (lysyl oxidase like 2)
- MYOF (myoferlin)
- TM4SF1 (transmembrane 4 L six family member 1)
- ZNF148 (zinc finger protein 148)
- TRIO (trio Rho guanine nucleotide exchange factor)
- CD99 (CD99 molecule (Xg blood group))
- TFPI (tissue factor pathway inhibitor)
- YEATS2 (YEATS domain containing 2)
- UAP1 (UDP-N-acetylglucosamine pyrophosphorylase 1)
- ZBTB20 (zinc finger and BTB domain containing 20)
- OPTN (optineurin)
- MYADM (myeloid associated differentiation marker)
- GAPDH (glyceraldehyde-3-phosphate dehydrogenase)
- APP (amyloid beta precursor protein)
- LAMC1 (laminin subunit gamma 1)
- PSD3 (pleckstrin and Sec7 domain containing 3)
- MB21D2 (Mab-21 domain containing 2)
- PPFIBP1 (PPFIB scaffold protein 1)
- PLOD2 (procollagen-lysine,2-oxoglutarate 5-dioxygenase 2)
- ARRDC3 (arrestin domain containing 3)
- DSCAM (DS cell adhesion molecule)
- DHRSX (dehydrogenase/reductase X-linked)
- ATP13A3 (ATPase 13A3)
- GPC6 (glypican 6)
- LRRFIP1 (LRR binding FLII interacting protein 1)
- P4HA1 (prolyl 4-hydroxylase subunit alpha 1)
- PRRC2C (proline rich coiled-coil 2C)
- ZNF292 (zinc finger protein 292)
- NKTR (natural killer cell triggering receptor)
- SLC39A11 (solute carrier family 39 member 11)
- SLC22A23 (solute carrier family 22 member 23)
- NF1 (neurofibromin 1)
- MYL6 (myosin light chain 6)
- ANKRD36C (ankyrin repeat domain 36C)
- C1D (C1D nuclear receptor corepressor)
- RAI14 (retinoic acid induced 14)
- KLF7 (KLF transcription factor 7)
- NFE2L1 (NFE2 like bZIP transcription factor 1)
- ANKRD12 (ankyrin repeat domain 12)
- PODXL (podocalyxin like)
- PHLDA1 (pleckstrin homology like domain family A member 1)
- AVL9 (AVL9 cell migration associated)
- DPYSL2 (dihydropyrimidinase like 2)
- AKAP9 (A-kinase anchoring protein 9)
- AP2B1 (adaptor related protein complex 2 subunit beta 1)
- ANXA2 (annexin A2)
- TPM3 (tropomyosin 3)
- PCM1 (pericentriolar material 1)
- SP3 (Sp3 transcription factor)
- MT1X (metallothionein 1X)
- ANO6 (anoctamin 6)
- PRELID2 (PRELI domain containing 2)
- DCAF6 (DDB1 and CUL4 associated factor 6)
- AFDN (afadin, adherens junction formation factor)
- MARCHF7 (membrane associated ring-CH-type finger 7)
- SRRM2 (serine/arginine repetitive matrix 2)
- ENO1 (enolase 1)
- ARHGAP5 (Rho GTPase activating protein 5)
- IFITM1 (interferon induced transmembrane protein 1)
- CDK19 (cyclin dependent kinase 19)
- E2F7 (E2F transcription factor 7)
- ASAP1 (ArfGAP with SH3 domain, ankyrin repeat and PH domain 1)

Decreased expression (100):
- HSPA5 (heat shock protein family A (Hsp70) member 5)
- ADAMTS6 (ADAM metallopeptidase with thrombospondin type 1 motif 6)
- CDH13 (cadherin 13)
- ZC3HAV1 (zinc finger CCCH-type containing, antiviral 1)
- ABI3BP (ABI family member 3 binding protein)
- IFIT2 (interferon induced protein with tetratricopeptide repeats 2)
- TMSB10 (thymosin beta 10)
- FN1 (fibronectin 1)
- RIGI (RNA sensor RIG-I)
- KCNQ5 (potassium voltage-gated channel subfamily Q member 5)
- SAMD9 (sterile alpha motif domain containing 9)
- IFIT3 (interferon induced protein with tetratricopeptide repeats 3)
- COL5A1 (collagen type V alpha 1 chain)
- ABL2 (ABL proto-oncogene 2, non-receptor tyrosine kinase)
- MEIS2 (Meis homeobox 2)
- SQSTM1 (sequestosome 1)
- CCND1 (cyclin D1)
- JAZF1 (JAZF zinc finger 1)
- FTL (ferritin light chain)
- OASL (2'-5'-oligoadenylate synthetase like)
- JUN (Jun proto-oncogene, AP-1 transcription factor subunit)
- LMNA (lamin A/C)
- PLXNA2 (plexin A2)
- CACNA2D3 (calcium voltage-gated channel auxiliary subunit alpha2delta 3)
- PCDH7 (protocadherin 7)
- FGFR1 (fibroblast growth factor receptor 1)
- DDIT4 (DNA damage inducible transcript 4)
- WARS1 (tryptophanyl-tRNA synthetase 1)
- IL7R (interleukin 7 receptor)
- RRBP1 (ribosome binding protein 1)
- MAP4K4 (mitogen-activated protein kinase kinase kinase kinase 4)
- NDRG1 (N-myc downstream regulated 1)
- MSI2 (musashi RNA binding protein 2)
- GADD45B (growth arrest and DNA damage inducible beta)
- SLCO1B3-SLCO1B7 (SLCO1B3-SLCO1B7 readthrough)
- IARS1 (isoleucyl-tRNA synthetase 1)
- SCD (stearoyl-CoA desaturase)
- P4HB (prolyl 4-hydroxylase subunit beta)
- SORBS2 (sorbin and SH3 domain containing 2)
- GARS1 (glycyl-tRNA synthetase 1)
- HSPB1 (heat shock protein family B (small) member 1)
- AHNAK (AHNAK nucleoprotein)
- ACTG1 (actin gamma 1)
- BHLHE40 (basic helix-loop-helix family member e40)
- ZFP36L1 (ZFP36 like 1 zinc finger CCCH-type)
- SH3RF3 (SH3 domain containing ring finger 3)
- PSMD14 (proteasome 26S subunit, non-ATPase 14)
- ZMIZ1 (zinc finger MIZ-type containing 1)
- FNDC3A (fibronectin type III domain containing 3A)
- RPS6KA2 (ribosomal protein S6 kinase A2)
- FLT1 (fms related receptor tyrosine kinase 1)
- ITGA5 (integrin subunit alpha 5)
- DENND1A (DENN domain containing 1A)
- FSTL1 (follistatin like 1)
- SEMA5A (semaphorin 5A)
- CAVIN1 (caveolae associated protein 1)
- REV3L (REV3 like, DNA directed polymerase zeta catalytic subunit)
- ADM (adrenomedullin)
- SRPK2 (SRSF protein kinase 2)
- MED13L (mediator complex subunit 13L)
- DYRK1A (dual specificity tyrosine phosphorylation regulated kinase 1A)
- HLCS (holocarboxylase synthetase)
- THBS2 (thrombospondin 2)
- IGFBP3 (insulin like growth factor binding protein 3)
- IFIH1 (interferon induced with helicase C domain 1)
- IFRD1 (interferon related developmental regulator 1)
- RAB7A (RAB7A, member RAS oncogene family)
- PARD3 (par-3 family cell polarity regulator)
- LDLRAD4 (low density lipoprotein receptor class A domain containing 4)
- IRF1 (interferon regulatory factor 1)
- IGF2BP2 (insulin like growth factor 2 mRNA binding protein 2)
- TNS3 (tensin 3)
- WSB1 (WD repeat and SOCS box containing 1)
- SYT1 (synaptotagmin 1)
- BRIP1 (BRCA1 interacting DNA helicase 1)
- COL8A1 (collagen type VIII alpha 1 chain)
- SPAG9 (sperm associated antigen 9)
- TSC22D2 (TSC22 domain family member 2)
- RACK1 (receptor for activated C kinase 1)
- PHF21A (PHD finger protein 21A)
- NEDD4 (NEDD4 E3 ubiquitin protein ligase)
- RND3 (Rho family GTPase 3)
- SYNE1 (spectrin repeat containing nuclear envelope protein 1)
- HSP90AA1 (heat shock protein 90 alpha family class A member 1)
- ITGBL1 (integrin subunit beta like 1)
- RPS20 (ribosomal protein S20)
- TGFB1 (transforming growth factor beta 1)
- PLCB4 (phospholipase C beta 4)
- RPS6KC1 (ribosomal protein S6 kinase C1)
- NAMPT (nicotinamide phosphoribosyltransferase)
- AEBP2 (AE binding protein 2)
- TEAD1 (TEA domain transcription factor 1)
- NRF1 (nuclear respiratory factor 1)
- MIMS1 (mitochondrial inner membrane structural 1)
- CTSD (cathepsin D)
- RAB3GAP1 (RAB3 GTPase activating protein catalytic subunit 1)
- RPL11 (ribosomal protein L11)
- IER3 (immediate early response 3)
- RPL28 (ribosomal protein L28)
- FMN2 (formin 2)
